BRD-K58972465_-666_A375_6.0_h_10.0_um
Homo sapiens, Harmonizome dataset LINCS L1000 CMAP Signatures of Differentially Expressed Genes for Small Molecules

Set type: small molecule perturbation
Association: gene-small molecule associations by differential expression of gene following small molecule perturbation
Measurement: gene expression by L1000 assay

Increased expression (16):
ADM PMAIP1 OPHN1 KDM3A NDRG1 TXNIP SLC6A8 ALDOC 1060P11.3 TES RALGDS BNIP3L VEGFA BNIP3 PGK1 DDIT4

Decreased expression (7):
- CD24 (CD24 molecule)
- CEMIP2 (cell migration inducing hyaluronidase 2)
- DNAJB1 (DnaJ heat shock protein family (Hsp40) member B1)
- HPGD (15-hydroxyprostaglandin dehydrogenase)
- HSPA1A (heat shock protein family A (Hsp70) member 1A)
- PPARG (peroxisome proliferator activated receptor gamma)
- TIPARP (TCDD inducible poly(ADP-ribose) polymerase)
